Organism: Homo sapiens
Source: CM4AI KOLF21J CRISPRi Gene Perturbation Atlas, Harmonizome

Up-regulated genes (230):
AANAT, ABCA12, ABCA13, ABCC11, ACOT12, ACSM1, ACVRL1, AGT, ALG12, ALKAL1, AMBP, ANKRD33, AOC3, APOLTP, ARHGDIB, ASCL2, ATXN7L1, BAG5, BPIFB4, BSND, C1orf146, C1orf74, C6orf58, CABCOCO1, CAPS,
CCDC187, CCDC195, CCL15, CCNI2, CD8A, CER1, CFAP97D2, CHRD, CHRNA6, CHRND, CIB3, CIMAP1B, CKM, CLCNKA, CLDN14, CLDN16, CLDN22, CLEC2A, COX6A2, CPLX3, CRTAM, CRYGA, CSTL1, CTSS, CYP2J2,
CYS1, DCAF4, DCUN1D1, DDC, DIO1, DPRX, DSC1, EFCAB5, EPHA10, EVPL, EVPLL, EYS, EZHIP, FABP1, FAM177B, FAM3B, FPR2, FRK, FUT3, GALNTL5, GATA3, GPR84, GRTP1, GSTA3, H3C3,
H3C8, H4C14, HES6, HHLA2, HMGB4, HMGCLL1, HMGN3, HOOK3, HOXD11, HRG, HTR4, HYCC2, IL22RA1, IL5RA, IRX6, ISM2, ITGA4, ITGAM, ITIH3, ITPKA, JAML, KCNA1, KCNC2, KCNJ1, KCTD15,
KLHL26, KNG1, LIPJ, LIPK, LONRF2, LORICRIN, LRCH2, LRIT3, LRRC70, LRRC8E, LY6H, MAG, MAGEA9, MAPK11, MDN1, MEIG1, MEIOSIN, MEIS1, MICB, MLC1, MMP20, MPP4, MRPS24, MS4A18, MSMP,
MYPN, NCBP2L, NDST4, NR2F1, NSUN3, NTSR2, NUTF2, OAS1, OASL, OPCML, OR13A1, OR2AG1, OR2B11, OR2L2, OTOS, OXT, P2RX6, P2RY8, PCDH17, PCDH8, PDE6C, PDYN, PDZRN3, PHF24, PHOSPHO1,
PIK3R6, PIRT, PITX3, PPP1R14C, PRSS41, QPCT, RDH8, RELB, REM1, RGS11, RHOV, RNASE11, RNF113B, RNF175, RPA3, RPP21, RSPO2, S100G, SAA2, SCGB1A1, SCN2B, SCRT1, SELPLG, SEPTIN3, SERF1B,
SERP1, SESN2, SH2D1B, SIGLEC1, SLC12A1, SLC22A14, SLC9A2, SLC9A3, SLF1, SLITRK2, SLITRK6, SMCO3, SMCP, SMPX, SNAI2, SP6, SPACA3, SPINK13, SPMIP11, SSTR3, ST6GALNAC2, STEAP4, STING1, SVOP, TAS2R19,
TAS2R31, TASP1, TF, TMCO2, TMEM128, TMEM229B, TMPRSS7, TNFRSF6B, TOP1, TRIML2, TSHR, TSHZ1, TTLL2, TTR, TUBB8B, TXNDC8, TYW1B, U2AF2, USP30, UTS2R, VAV3, VIT, WNT5A, ZMYND15, ZNF185,
ZNF534, ZNF672, ZNF730, ZNF782, ZSCAN16

Silenced gene: ZNF277
